# COX7A2L

Organism: Homo sapiens
Source: CM4AI KOLF21J CRISPRi Gene Perturbation Atlas, Harmonizome

Up-regulated genes (261):
ACKR5, ACOT13, ADGRA1, ADH1C, AFG2A, AP1M1, ARHGAP20, ARMCX5-GPRASP2, ARSF, ATOH1, ATP10B, BCL2L15, BHLHA9, BRICD5, C2orf66, C5AR2, C5orf58, CABS1, CACNB2, CARD16, CATSPER3, CAV2, CBLIF, CCDC184, CD247,
CD300A, CD36, CD52, CDC42SE2, CDKN2B, CEACAM1, CEBPE, CEBPG, CEMIP, CFAP53, CIDEA, CLDN16, CMKLR1, CMTM3, CNOT1, COL11A2, COL19A1, COL4A4, COLEC10, CPA4, CRTAM, CT55, CXCL1, CXCL2, CXCR5,
CYS1, DAP3, DEDD, DEFB134, DLX4, DMXL1, DNAJC5B, DUSP9, DYDC1, EBLN1, EDAR, EDN1, ELF4, ENC1, F5, FAM222A, FAM81B, FBN2, FBXO47, FCRLB, FGD2, FGF23, FGF8, FIG4, FMO2,
FNDC9, FOXP3, FYTTD1, GABRB1, GALNT17, GCDH, GCKR, GGTA1, GJC1, GLI1, GLO1, GNAT3, GNRHR, GOLGA6C, GOLGA6L4, GPANK1, GPR149, GRAP2, GREM1, GRK1, GSC, GUCY1A1, GYS2, H4C12, H4C14,
HBA1, HCRT, HCRTR1, HIBCH, HMGCLL1, HMMR, HNF1A, HSD17B1, IER3, IFI27L1, IFIH1, IGSF22, IL37, IL5RA, INSIG2, IRF5, ISLR, JAGN1, JAML, KCNE1, KCNK7, KCNK9, KHDC1L, KIF20A, KIF4B,
KLHL6, KLRF1, LETMD1, LIMK2, LMOD2, LPAR6, LRRK2, LY86, MAB21L2, MAP3K12, MARCHF10, MB, MBOAT4, MEIOSIN, MESP1, MGAT5B, MLEC, MMEL1, MRPL23, MSANTD1, MYH13, MYH7B, MYMK, MYRFL, NAA30,
NAP1L5, NHERF2, NLRC3, NOG, NPTXR, NPY2R, NR1D2, NR1I3, NR2E3, NSRP1, NUP42, ODAPH, OIT3, OLIG2, OR10A2, OR10AG1, OR1G1, OSGIN1, OSR2, P2RX2, PCDHB10, PCSK1N, PDCL2, PDE4A, PGGHG,
PI16, PIH1D2, PIP4K2A, PITX2, PLEKHA5, PNLDC1, PRL, PROB1, PRR22, PRR4, PRSS21, PSMB2, PSMG2, PTGER1, PTGER2, PUS3, RAB14, RAD9B, RAG1, RAMP3, RCOR2, RFPL3, RHBDF1, RNF222, RNF224,
RPS27, RSPH10B, RTL9, RUNX3, S100A14, S100G, S100PBP, SBSN, SCARA5, SCG2, SERPINH1, SGPP2, SIAH3, SIRPB1, SLAMF1, SLC22A24, SLCO1C1, SLFN11, SLFN13, SLMAP, SMIM31, SMOC1, SNX5, SOX7, SP5,
SPATA46, SPMAP1, SPMIP11, SRGN, STIL, STK3, TAL2, TARDBP, TBC1D3L, TBPL2, TDRD6, TESMIN, TEX29, TF, TICRR, TMEM119, TMEM145, TMEM278, TMPRSS6, TMTC3, TNFRSF10A, TNFSF15, TRAP1, TRIM15, TRIM42,
TRPM8, UGT1A8, USP44, VSX2, YME1L1, YPEL2, ZACN, ZCCHC12, ZIC2, ZNF221, ZNF804B
